# FGFR1 mutant human GSE15811 sample 1872

Organism: Homo sapiens
Source: Enrichr library Gene Perturbations from GEO
Set type: genes differentially expressed after knockdown, knockout, mutation or overexpression of the named gene
Resource: http://www.ncbi.nlm.nih.gov/geo/

Up-regulated or higher (272):
TIMP3 EGR1 INHBA CCRL2 LRP12 PSAT1 SOCS2 NR4A2 FCRLB LPAR5 YES1 ADAMTS3 MAP7D2 TGFBR1 KRT79 GFI1B TMEM163 LOC731424 NCF2 IL18RAP MCEMP1 LOC100507039 IGFBP4 SERPINE1 PHLDA2
MMP12 ELL2 LOC285812 SOCS3 WT1 ALDH1A2 RAI14 TSPAN6 HBBP1 IFI27 MBNL2 SLC2A14 VEPH1 PTBP3 YOD1 HPSE PLS1 HSD3B7 LOC100505500 NCR3 AGTR1 ANXA3 GPR85 AQP1 CXCL8
UPP1 RRAS2 SOS1 KIF21B APOL4 TRGC2 CLC NAP1L5 ENPP3 HK1 GZMB STON1 SEPTIN10 IL18R1 IL21R P4HA2 FPR2 COL15A1 PTS TM4SF1 LEPR GJA1 PTGS2 IFITM2 AKAP12
TNFRSF18 CXCL10 SLC7A11 AK4 SLITRK6 MIR22HG AQP3 MMP1 CD55 CCL2 CCND1 SERPINB4 ANKRD55 SLC41A1 ARL4A RFESD NTS NCS1 VEGFA FOSL1 CHRM3-AS2 STAT4 SLC3A2 MARCHF3 CLEC5A
CXCL3 IER3 BCL2L1 POLR3G TMEM108 IL7R PIM2 PDCD2L CFH CD36 HSPA4L YRDC GNG8 TBPL1 HOXB2 CSF2 CITED1 PRF1 IL2RA TUBA4A VLDLR GK3 ALAS1 EPAS1 DMTN
ERFE EVA1C OSBPL6 G0S2 SERPINB2 ODC1 SOWAHC IFI44L PTX3 ANKRD22 GCSAML CBS DCUN1D3 TMEM158 PALM2AKAP2 PRRG1 CFHR1 EREG FHL2 SPNS1 LIN28B GP6 AMIGO2 KISS1R ARG2
LIF SMKR1 KCNK5 IL6 NTRK1 SOCS1 LOC100130938 HOMER1 TREML2 PLPP4 MMP9 RGS16 ANK1 NEFH PHLDA1 PINLYP MAFF IL1RAP ID1 SLC20A1 TCN1 KLHDC8B PBK BCAR3 OSM
WASF3 ARL6 XK TRIM16 CISH PLXNA1 HEY1 HBE1 PROS1 IFITM1 ST6GALNAC3 SLC7A5 RGS20 SERPINB3 CTSL FST C3AR1 SACK1A ITK ZNF593 GBP1 FJX1 IL2RB TMEM273 ELOVL7
NABP1 GRAP2 GFOD1 TARP PLD6 LOC100131262 SVIP RAB27B GPR84 TIMP1 CALB1 TRIB3 RSAD2 STON2 TTC7B CEMIP2 DDIT4 RCL1 SRXN1 ENO2 BAG3 PIM1 TNFRSF10A STRIP2 VSIG4
PORCN CH25H IGFBP2 CCL8 CD69 DUSP5 LOC100505730 HES6 APOL6 PPFIBP1 CCDC102B CHAC1 NDFIP2 SH2D2A CPED1 PRR7 TMEM45A ADAMTS14 TNFAIP6 GATA1 MYRIP BNIP3 EPS8 FGFBP3 NR5A2
BHLHE40 CDCP1 FKBP4 SLC18B1 EIF5A2 CYP1A1 ESAM EPDR1 SYTL4 IFIT3 CYTIP ATP1B4 MIR155HG SLC2A3 SLC38A5 RHAG GAL LOC100507455 NMU GMPR IFITM3 SACK1F

Down-regulated or lower (328):
ABTB3, ACSF2, ACY3, ACYP2, ADA, ADA2, ADRB2, AGO4, AHRR, AHSP, ALDH1A1, ALDH2, ALDH6A1, ALDH7A1, ANXA5, AOAH, APBB1IP, ARL4C, ARMCX1, ASAP2, ATG16L2, ATL1, ATP8B4, AZU1, B3GNT7,
B4GALT6, BAALC, BAMBI, BASP1, BCL11A, BEND5, BEX2, BLNK, BMF, BRIP1, BTLA, C1QTNF4, C5, C9orf43, CACNA2D3, CAPG, CARD16, CASP1, CAT, CCNG2, CCR2, CCR5, CD180, CD1A, CD1C,
CD1E, CD2, CD200, CD302, CD34, CD37, CD74, CD96, CD99, CFAP119, CFD, CFP, CHRDL1, CLEC4A, CLGN, CNRIP1, COL24A1, CPNE2, CPVL, CPXM1, CRIP1, CRISPLD1, CRYBG1, CRYL1, CSF3R,
CSRP2, CTHRC1, CTSG, CTSO, CX3CR1, CXCR4, CYBRD1, CYRIA, CYSLTR1, CYTL1, CYYR1, DAPP1, DCANP1, DEPTOR, DHTKD1, DISC1, DKFZP586I1420, DLK1, DPEP2, DSG2, DTX4, DUSP4, ELANE, ENHO, ERG,
EVI2B, FAM169A, FAM228B, FBLN2, FCGRT, FES, FGL2, FLT3, FNBP1, FOS, FRAT1, FZD2, GABARAPL3, GALNT12, GAPT, GAS2L3, GASK1B, GEM, GIMAP2, GIMAP7, GKAP1, GLIPR1, GLYR1, GPR146, GPR18,
GPR183, GPR34, GRN, GSTM2, GSTP1, GUCY1A1, HCK, HEMGN, HLA-DMA, HLA-DMB, HLA-DPA1, HLA-DQA1, HLA-DQB1, HLA-DRA, HLA-DRB1, HLA-DRB3, HLA-DRB5, HOXA5, HOXA7, HOXA9, HSD17B11, HTR1F, ICAM3, IDH2, IDNK,
IFI16, IGF1, IGFBP7, IGLL1, IGLL3P, IGSF6, IL13RA1, IL18, IL6R, IMPA2, IPCEF1, IRF5, IRF8, ITGA4, ITGA6, ITGAL, ITGB7, ITM2A, ITM2C, JAML, JCHAIN, JUP, KBTBD11, KCNE5, KIT,
KLHL24, LINC00537, LINC00926, LOC100133583, LOC100505481, LOC100505501, LOC100505976, LOC100506076, LOC100506966, LOC100509635, LOC100510495, LOC729088, LRMDA, LRRC37B, LRRK2, LSP1, LTC4S, LY75, MAN2B1, MANBA, MAP2K6, MAP4K1, MAP7, MARCHF1, MARCKS,
MED13L, MGLL, MICAL1, MN1, MPEG1, MPND, MPZL2, MROCKI, MS4A6A, MS4A7, MYO18A, MYO1G, NAPSB, NCALD, NCKAP1L, NEURL1B, NOG, NPC2, NREP, NYNRIN, OLR1, P2RY10, P2RY8, PALLD, PAN3-AS1,
PAQR8, PARP8, PDCD4, PDCD4-AS1, PECAM1, PELI2, PKIA, PKIB, PLAC8, PLBD1, PLD4, PLEK, PLEKHO1, PLXDC2, PLXNC1, PNRC1, PPP1R3E, PRAM1, PREX1, PROM1, PRTN3, PTGER4, PTPRCAP, PYCARD, QPCT,
RAB7B, RABAC1, RAP1A, RAP1GAP2, RASA4, RBKS, RCSD1, RGS2, RHOBTB1, RIPOR2, RNASE3, RNASE6, RNF125, RUFY3, S100A12, SAMHD1, SATB1, SCHIP1, SCN4B, SELL, SEPTIN6, SERPINB10, SERPINF1, SH3BGRL, SH3BP4,
SHANK3, SIGLEC5, SIRPB2, SLA, SLAMF7, SLC46A3, SMIM14, SMIM24, SNN, SORL1, SOX4, SPIB, SPINK2, SPNS3, SULF2, SYCE2, SYTL1, TASL, TBC1D8, TIFAB, TIMP2, TLR10, TLR8, TMEM71, TMSB15A,
TNFSF13B, TNFSF4, TNNI2, TRAPPC6A, TRIM22, TRIM73, TSPOAP1, TYROBP, UBA7, UBTD2, USP9Y, VPREB1, YPEL1, YPEL3, YPEL5, ZBED3, ZBED5-AS1, ZBTB8A, ZC3H12D, ZFP30, ZFP36L2, ZNF137P, ZNF217, ZNF253, ZNF257,
ZNF439, ZNF521, ZNF738

Study: GSE15811
